Gene list: Darinaparsin_SW 1088
Species: Homo sapiens
Database: Harmonizome dataset Tahoe Therapeutics Tahoe 100M Perturbation Atlas
Description: Darinaparsin perturbation in SW 1088 cell line (Tahoe Therapeutics)
Set type: drug perturbation
Association: gene-drug perturbation associations by differential expression of gene following drug perturbation
Measurement: gene expression by RNA-seq

Increased expression (100):
MYH9, EXT1, KYNU, MAP1B, HMGA2, HIP1, ITGB1, CD44, SMAD3, AHNAK, IMMP2L, FLNA, COL6A3, HNRNPA2B1, SPTBN1, AHR, MSN, PDLIM5, ACTN1, PALM2AKAP2, AUTS2, NUCKS1, INTS6, FBXL7, ERRFI1,
LAMB1, CENPF, ASPH, DNAH11, DIAPH3, AOPEP, DCBLD2, NIBAN2, COL4A1, SERPINE1, TOP2A, RBFOX2, SETBP1, CDH11, PLEC, HIPK2, ZMIZ1, TEAD1, MPRIP, ZSWIM6, IGF2BP3, ACTN4, AKAP13, LAMC1, PMEPA1,
USP47, GNB1, VCL, DYNC1H1, SYNJ2, ATXN1, TPI1, HIVEP3, CRIM1, EML4, PRELID2, ENO1, PRKN, TMED7, MBD5, HOMER2, MED13L, PDE4D, MB21D2, PHF14, NEDD4L, SRRM2, SMYD3, TLN1, IGFBP5,
HUWE1, WWOX, JMJD1C, LHFPL2, EXOC4, SOD2, ARHGEF12, PCM1, LARGE1, ITGAV, WASL, EIF4A1, TOP1, TFPI2, NIPBL, PID1, NRXN3, ANKRD11, SLC14A1, HSP90AA1, RNF216, ABL1, GTF2IRD1, NAV1, VPS13B

Decreased expression (100):
- IGFBP3 (insulin like growth factor binding protein 3)
- HLA-B (major histocompatibility complex, class I, B)
- GAPDH (glyceraldehyde-3-phosphate dehydrogenase)
- NDRG1 (N-myc downstream regulated 1)
- ZC3HAV1 (zinc finger CCCH-type containing, antiviral 1)
- FTL (ferritin light chain)
- F3 (coagulation factor III, tissue factor)
- HSPA5 (heat shock protein family A (Hsp70) member 5)
- IL6 (interleukin 6)
- HYCC1 (hyccin PI4KA lipid kinase complex subunit 1)
- TMSB10 (thymosin beta 10)
- TIMP3 (TIMP metallopeptidase inhibitor 3)
- TMEM158 (transmembrane protein 158)
- VIM (vimentin)
- SERPINE2 (serpin family E member 2)
- POTEF (POTE ankyrin domain family member F)
- PTMA (prothymosin alpha)
- GARS1 (glycyl-tRNA synthetase 1)
- TGFBI (transforming growth factor beta induced)
- TPT1 (tumor protein, translationally-controlled 1)
- RABGEF1 (RAB guanine nucleotide exchange factor 1)
- FAM13A (family with sequence similarity 13 member A)
- LMAN1 (lectin, mannose binding 1)
- RAB1A (RAB1A, member RAS oncogene family)
- RBM39 (RNA binding motif protein 39)
- FTH1 (ferritin heavy chain 1)
- ELL2 (elongation factor for RNA polymerase II 2)
- GBE1 (1,4-alpha-glucan branching enzyme 1)
- SPARC (secreted protein acidic and cysteine rich)
- CXCL8 (C-X-C motif chemokine ligand 8)
- TAX1BP1 (Tax1 binding protein 1)
- ERO1A (endoplasmic reticulum oxidoreductase 1 alpha)
- VEGFA (vascular endothelial growth factor A)
- B2M (beta-2-microglobulin)
- P4HA1 (prolyl 4-hydroxylase subunit alpha 1)
- NOP58 (NOP58 ribonucleoprotein)
- COL1A2 (collagen type I alpha 2 chain)
- KMT2E (lysine methyltransferase 2E (inactive))
- HLA-C (major histocompatibility complex, class I, C)
- HSPA9 (heat shock protein family A (Hsp70) member 9)
- TENT5A (terminal nucleotidyltransferase 5A)
- TMEM165 (transmembrane protein 165)
- PGK1 (phosphoglycerate kinase 1)
- PSD3 (pleckstrin and Sec7 domain containing 3)
- WDR43 (WD repeat domain 43)
- MMP12 (matrix metallopeptidase 12)
- HM13 (histocompatibility minor 13)
- IARS1 (isoleucyl-tRNA synthetase 1)
- PFKFB4 (6-phosphofructo-2-kinase/fructose-2,6-biphosphatase 4)
- CALU (calumenin)
- SRP54 (signal recognition particle 54)
- S100A6 (S100 calcium binding protein A6)
- RPS6 (ribosomal protein S6)
- CADM1 (cell adhesion molecule 1)
- TFPI (tissue factor pathway inhibitor)
- TRA2A (transformer 2 alpha homolog)
- EGFR (epidermal growth factor receptor)
- GOLGA4 (golgin A4)
- SBF2 (SET binding factor 2)
- PDIA3 (protein disulfide isomerase family A member 3)
- TRPC4AP (transient receptor potential cation channel subfamily C member 4 associated protein)
- CHCHD2 (coiled-coil-helix-coiled-coil-helix domain containing 2)
- RRBP1 (ribosome binding protein 1)
- CDH13 (cadherin 13)
- DDIT4 (DNA damage inducible transcript 4)
- OSBPL9 (oxysterol binding protein like 9)
- KCTD9 (potassium channel tetramerization domain containing 9)
- FOSL1 (FOS like 1, AP-1 transcription factor subunit)
- KMT2C (lysine methyltransferase 2C)
- ACBD3 (acyl-CoA binding domain containing 3)
- COG5 (component of oligomeric golgi complex 5)
- TPM1 (tropomyosin 1)
- SRRM1 (serine and arginine repetitive matrix 1)
- UBC (ubiquitin C)
- SETD5 (SET domain containing 5)
- KAZN (kazrin, periplakin interacting protein)
- ACTG1 (actin gamma 1)
- ITGA3 (integrin subunit alpha 3)
- S100A10 (S100 calcium binding protein A10)
- KDM7A (lysine demethylase 7A)
- CDK13 (cyclin dependent kinase 13)
- PDPK1 (3-phosphoinositide dependent protein kinase 1)
- KDM3A (lysine demethylase 3A)
- MORF4L2 (mortality factor 4 like 2)
- LIMS1 (LIM zinc finger domain containing 1)
- WSB1 (WD repeat and SOCS box containing 1)
- KDELR2 (KDEL endoplasmic reticulum protein retention receptor 2)
- FGFR1 (fibroblast growth factor receptor 1)
- TMF1 (TATA element modulatory factor 1)
- CSNK1A1 (casein kinase 1 alpha 1)
- SAMD4A (sterile alpha motif domain containing 4A)
- LSAMP (limbic system associated membrane protein)
- COL5A1 (collagen type V alpha 1 chain)
- INSIG2 (insulin induced gene 2)
- CBX3 (chromobox 3)
- HLA-A (major histocompatibility complex, class I, A)
- MT2A (metallothionein 2A)
- ASAP1 (ArfGAP with SH3 domain, ankyrin repeat and PH domain 1)
- EIF3B (eukaryotic translation initiation factor 3 subunit B)
- ABCA1 (ATP binding cassette subfamily A member 1)
